CPC006 PC3 6H-tw 37-10.0
Homo sapiens, Enrichr library LINCS L1000 Chem Pert

Set type: genes differentially expressed after treatment with a drug or compound
Resource: https://clue.io/

Up-regulated or higher (77):
- AASS (aminoadipate-semialdehyde synthase)
- ADAP1 (ArfGAP with dual PH domains 1)
- ADCY2 (adenylate cyclase 2)
- ADH5 (alcohol dehydrogenase 5 (class III), chi polypeptide)
- AGPAT1 (1-acylglycerol-3-phosphate O-acyltransferase 1)
- ALDH1A3 (aldehyde dehydrogenase 1 family member A3)
- ANO10 (anoctamin 10)
- APC2 (APC regulator of Wnt signaling pathway 2)
- ASPH (aspartate beta-hydroxylase)
- ATP13A3 (ATPase 13A3)
- B3GALT1 (beta-1,3-galactosyltransferase 1)
- BBIP1 (BBSome interacting protein 1)
- BCKDHB (branched chain keto acid dehydrogenase E1 subunit beta)
- BIRC2 (baculoviral IAP repeat containing 2)
- BNC2 (basonuclin zinc finger protein 2)
- BRCA2 (BRCA2 DNA repair associated)
- C19orf53 (chromosome 19 open reading frame 53)
- CAPZA2 (capping actin protein of muscle Z-line subunit alpha 2)
- CCDC144A (coiled-coil domain containing 144A)
- CDC40 (cell division cycle 40)
- CEP76 (centrosomal protein 76)
- CEP97 (centrosomal protein 97)
- CPD (carboxypeptidase D)
- DICER1 (dicer 1, ribonuclease III)
- DUSP7 (dual specificity phosphatase 7)
- ERAL1 (Era like 12S mitochondrial rRNA chaperone 1)
- ERC2 (ELKS/RAB6-interacting/CAST family member 2)
- FAIM (Fas apoptotic inhibitory molecule)
- FLJ42627 (uncharacterized LOC645644)
- GADD45B (growth arrest and DNA damage inducible beta)
- GRN (granulin precursor)
- GRTP1 (growth hormone regulated TBC protein 1)
- GTF2H3 (general transcription factor IIH subunit 3)
- HEBP1 (heme binding protein 1)
- HLF (HLF transcription factor, PAR bZIP family member)
- HLTF (helicase like transcription factor)
- HOMER2 (homer scaffold protein 2)
- IFNA2 (interferon alpha 2)
- ITSN1 (intersectin 1)
- KCNJ12 (potassium inwardly rectifying channel subfamily J member 12)
- KIF2A (kinesin family member 2A)
- LIMCH1 (LIM and calponin homology domains 1)
- NFATC3 (nuclear factor of activated T cells 3)
- NKAPD1 (NKAP domain containing 1)
- NOSIP (nitric oxide synthase interacting protein)
- NR4A3 (nuclear receptor subfamily 4 group A member 3)
- PAX4 (paired box 4)
- PLCE1 (phospholipase C epsilon 1)
- PLP1 (proteolipid protein 1)
- PLS1 (plastin 1)
- PLS3 (plastin 3)
- PLXDC1 (plexin domain containing 1)
- PLXNA1 (plexin A1)
- PODXL (podocalyxin like)
- POLR2J (RNA polymerase II subunit J)
- POLR3F (RNA polymerase III subunit F)
- PRX (periaxin)
- PTK2B (protein tyrosine kinase 2 beta)
- RBMX (RNA binding motif protein X-linked)
- RFPL2 (ret finger protein like 2)
- RFX1 (regulatory factor X1)
- SDHB (succinate dehydrogenase complex iron sulfur subunit B)
- SIRT3 (sirtuin 3)
- SLC22A1 (solute carrier family 22 member 1)
- SLC22A5 (solute carrier family 22 member 5)
- SLC30A10 (solute carrier family 30 member 10)
- SLC38A7 (solute carrier family 38 member 7)
- SOD2 (superoxide dismutase 2)
- SPINK2 (serine peptidase inhibitor Kazal type 2)
- SPPL2B (signal peptide peptidase like 2B)
- SQLE (squalene epoxidase)
- SRC (SRC proto-oncogene, non-receptor tyrosine kinase)
- SRGN (serglycin)
- SSTR3 (somatostatin receptor 3)
- TLCD3A (TLC domain containing 3A)
- ZC3H7B (zinc finger CCCH-type containing 7B)
- ZNF451 (zinc finger protein 451)

Down-regulated or lower (43):
AAGAB AGXT AMDHD2 ANK2 ARID3B ASB1 ASMT ATF1 BHLHE40 CAP2 CCNC CD7 CHRNA5 CHRNG CNTNAP2 CRHR1 DAXX DDR2 DDX23 DIAPH1 DKFZP434A062 DPYSL3 EGFR EXO5 H4C4
HNRNPH3 ILK MAP2K2 MAPKAPK2 MEIS3P1 MTCL1 MTMR7 NBR1 NCR3 NOS3 PHKB PIGF PPBP PRKCI PRUNE1 SRCAP ZNF821 ZNF83
